Organism: Homo sapiens
Source: Harmonizome dataset Tahoe Therapeutics Tahoe 100M Perturbation Atlas
Set type: drug perturbation
Association: gene-drug perturbation associations by differential expression of gene following drug perturbation
Measurement: gene expression by RNA-seq

Increased expression (100):
- HSP90AB1 (heat shock protein 90 alpha family class B member 1)
- POTEF (POTE ankyrin domain family member F)
- LEF1 (lymphoid enhancer binding factor 1)
- ENO1 (enolase 1)
- LOC102724023 (glutamine amidotransferase class 1 domain containing 3B)
- HIVEP3 (HIVEP zinc finger 3)
- APLP2 (amyloid beta precursor like protein 2)
- ACTG1 (actin gamma 1)
- HSP90AA1 (heat shock protein 90 alpha family class A member 1)
- PPFIBP1 (PPFIB scaffold protein 1)
- CENPF (centromere protein F)
- LDHA (lactate dehydrogenase A)
- IGFBP3 (insulin like growth factor binding protein 3)
- AHNAK (AHNAK nucleoprotein)
- ACTN1 (actinin alpha 1)
- MYH9 (myosin heavy chain 9)
- MT2A (metallothionein 2A)
- WWTR1 (WW domain containing transcription regulator 1)
- YWHAG (tyrosine 3-monooxygenase/tryptophan 5-monooxygenase activation protein gamma)
- ATP2B4 (ATPase plasma membrane Ca2+ transporting 4)
- DST (dystonin)
- EEF2 (eukaryotic translation elongation factor 2)
- MACF1 (microtubule actin crosslinking factor 1)
- RPL3 (ribosomal protein L3)
- BNIP3 (BCL2 interacting protein 3)
- PHC2 (polyhomeotic homolog 2)
- PLIN2 (perilipin 2)
- PCDH7 (protocadherin 7)
- KHDRBS3 (KH RNA binding domain containing, signal transduction associated 3)
- MCL1 (MCL1 apoptosis regulator, BCL2 family member)
- EIF4G2 (eukaryotic translation initiation factor 4 gamma 2)
- SPTBN1 (spectrin beta, non-erythrocytic 1)
- ZYX (zyxin)
- NFE2L1 (NFE2 like bZIP transcription factor 1)
- TAGLN2 (transgelin 2)
- PRKAR1A (protein kinase cAMP-dependent type I regulatory subunit alpha)
- TPR (translocated promoter region, nuclear basket protein)
- APP (amyloid beta precursor protein)
- SRRM2 (serine/arginine repetitive matrix 2)
- FN1 (fibronectin 1)
- FMN1 (formin 1)
- AFAP1 (actin filament associated protein 1)
- NPM1 (nucleophosmin 1)
- PCBP2 (poly(rC) binding protein 2)
- TSC22D1 (TSC22 domain family member 1)
- STAT1 (signal transducer and activator of transcription 1)
- ACSL3 (acyl-CoA synthetase long chain family member 3)
- PHLDA1 (pleckstrin homology like domain family A member 1)
- RNASE12 (ribonuclease A family member 12 (inactive))
- SYNE2 (spectrin repeat containing nuclear envelope protein 2)
- PDLIM5 (PDZ and LIM domain 5)
- NOTCH2 (notch receptor 2)
- ITPR2 (inositol 1,4,5-trisphosphate receptor type 2)
- HSPA8 (heat shock protein family A (Hsp70) member 8)
- GAS7 (growth arrest specific 7)
- SH3KBP1 (SH3 domain containing kinase binding protein 1)
- CHST11 (carbohydrate sulfotransferase 11)
- BZW1 (basic leucine zipper and W2 domains 1)
- DSTN (destrin, actin depolymerizing factor)
- CEMIP2 (cell migration inducing hyaluronidase 2)
- NRP2 (neuropilin 2)
- LAMB1 (laminin subunit beta 1)
- SETBP1 (SET binding protein 1)
- MSN (moesin)
- TLE4 (TLE family member 4, transcriptional corepressor)
- BCL9L (BCL9 like)
- ASPH (aspartate beta-hydroxylase)
- PITPNC1 (phosphatidylinositol transfer protein cytoplasmic 1)
- DOCK4 (dedicator of cytokinesis 4)
- SPRED1 (sprouty related EVH1 domain containing 1)
- KTN1 (kinectin 1)
- SCARB2 (scavenger receptor class B member 2)
- FOS (Fos proto-oncogene, AP-1 transcription factor subunit)
- MKI67 (marker of proliferation Ki-67)
- TOP2A (DNA topoisomerase II alpha)
- PABPC1 (poly(A) binding protein cytoplasmic 1)
- FAT1 (FAT atypical cadherin 1)
- BRD2 (bromodomain containing 2)
- HSPD1 (heat shock protein family D (Hsp60) member 1)
- ACTR3 (actin related protein 3)
- SON (SON DNA and RNA binding protein)
- YAP1 (Yes1 associated transcriptional regulator)
- HNRNPA1 (heterogeneous nuclear ribonucleoprotein A1)
- TMEM178B (transmembrane protein 178B)
- WNK1 (WNK lysine deficient protein kinase 1)
- BAZ1B (bromodomain adjacent to zinc finger domain 1B)
- DPY19L1 (dpy-19 like C-mannosyltransferase 1)
- PARD3B (par-3 family cell polarity regulator beta)
- AMOTL1 (angiomotin like 1)
- PRRC2C (proline rich coiled-coil 2C)
- EFCAB13 (EF-hand calcium binding domain 13)
- AKAP9 (A-kinase anchoring protein 9)
- DYNC1H1 (dynein cytoplasmic 1 heavy chain 1)
- NAV1 (neuron navigator 1)
- SFPQ (splicing factor proline and glutamine rich)
- UHMK1 (U2AF homology motif kinase 1)
- ATP1A4 (ATPase Na+/K+ transporting subunit alpha 4)
- PRKD1 (protein kinase D1)
- VCL (vinculin)
- RASSF8 (Ras association domain family member 8)

Decreased expression (100):
GAPDH, HSPA5, NDRG1, NLGN1, MAGI2, IMMP2L, ERO1A, VGF, MDM2, IGFBP5, PTTG1IP, SCD, NAMPT, PRKRIP1, GDF15, HLA-B, WSB1, MKLN1, FYN, IER3, SLC25A36, TNFRSF19, TBC1D22A, PTMA, PRELID2,
PTK2, TMSB10, RUNX1, HSP90B1, NUCKS1, SCFD2, EHBP1, KMT2C, NBAS, RBMS3, CD109, MTHFD1L, TMEM123, CALU, FNDC3B, CNOT2, PHF21A, RHEB, PTCHD4, MARK3, OXR1, KDM5B, RPLP1, PGK1, REV3L,
WDR45B, FBXL7, GNAS, NAV2, SBF2, TMTC2, FUS, CDK14, CDC73, POLR2A, RPL35A, S100A6, EXT1, RBPJ, KMT2E, RPS24, DENND1A, EGR1, PDE10A, BACE2, TRIM2, COPA, CTSD, PYGB, RFX7,
PLCB1, RPL37A, NEDD4L, OSMR, CHSY1, GOLGA4, TPT1, SPAG9, TAS2R14, A2M, HELZ, NAV3, RAB7A, PARVB, NPR2, ZBTB20, TANC2, SLC5A3, TMEM263, HBP1, RNF24, POM121, RAB1A, RPS6, TPD52

Gene set: ETC-206_C32
ETC-206 perturbation in C32 cell line (Tahoe Therapeutics)
